Gene list: BRD-A45498368_WYE-125132_HT29_24_h_0.37_um
Species: Homo sapiens
Database: Harmonizome dataset LINCS L1000 CMAP Signatures of Differentially Expressed Genes for Small Molecules
Set type: small molecule perturbation
Association: gene-small molecule associations by differential expression of gene following small molecule perturbation
Measurement: gene expression by L1000 assay

Increased expression (60):
ANKRD36B, ASRGL1, TENT5A, BHLHE41, GOLGA8A, ATP9A, HLA-E, MAST4, TCN1, ANXA1, POSTN, MFAP5, C14orf132, SRPX, TMC5, PITPNC1, FABP4, MYCN, MVP, JAM3, GALNT6, ISG15, NPDC1, TFPI2, EPB41L3,
SOX9, IFI27, IFI6, MACF1, VAT1, KIZ, TPSB2, UCP2, C6orf62, IFI44L, GSN, ZBTB20, STXBP1, DUSP6, NCK1, ZFPM2, ASPN, IFIT1, GALC, CDK5RAP3, 1060P11.3, MLPH, ZMAT3, GPX4, ACAA2,
TMSB15A, CCNG2, CD55, TJP2, TPPP3, DAB2, TPSAB1, MGLL, PDK4, COLEC12

Decreased expression (34):
ACOT9 AKR1B10 CASP1 CCL5 CCNF CDC25A CLU CSTA CYB5A DEFB1 F13A1 FGFR3 HMGCS1 IL1R2 KRT17 KRT5 KRT6A MMP12 MYCBP NIBAN1 PDHX PHGDH PI3 PLAC8 PSAT1
S100A2 S100A8 S100A9 SC5D SLC15A2 SLC7A5 SLCO1B3 SUB1 VCAM1
